Set: CPC006 HCC515 24H-atorvastatin-10.0
Species: Homo sapiens
Database: Enrichr library LINCS L1000 Chem Pert
Set type: genes differentially expressed after treatment with a drug or compound
Resource: https://clue.io/

Up-regulated or higher (30):
GLP2R, FBXL6, TRIM13, ZNF287, GHRHR, COL19A1, ING1, SLC25A16, TMEM97, BNC2, DUSP22, CCHCR1, HOMER2, CNOT6, CACNG5, CLN5, AK2, CTAGE11P, SPDEF, CD47, INF2, GPR161, TSPAN3, GBE1, APEH,
DOCK6, ALOX5AP, LSM14A, ADGRE5, BTBD2

Down-regulated or lower (52):
LINC01565 GPX7 PTPN21 APOOL CDKN2D ADGRE3 MBTPS1 CYTH1 PHC1 CAP2 ALOX12B CHD7 PIGB PUF60 AMD1 ANKRD12 EED BOP1 KIF14 DCAF11 TIMP3 RAB11FIP2 CLU HUS1 SGF29
HLA-DMA NPAS2 CCKAR TRAM2 CTRL AKT1 COPE COL11A1 IFNA14 ALOX12 COL16A1 ABCE1 TAF6 ADARB1 ENSA MIA2 CRK COL10A1 HUNK CEP68 AGGF1 XBP1 FOLH1 SNCA GUCY1A2
RPL39L IKBKE
